Gene list: CXCL12
Species: Homo sapiens
Database: Harmonizome dataset LINCS L1000 CMAP CRISPR Knockout Consensus Signatures
Description: chemokine (C-X-C motif) ligand 12. This antimicrobial gene encodes a stromal cell-derived alpha chemokine member of the intercrine family. The encoded protein functions as the ligand for the G-protein coupled receptor, chemokine (C-X-C motif) receptor 4, and plays a role in many diverse cellular functions, including embryogenesis, immune surveillance, inflammation response, tissue homeostasis, and tumor growth and metastasis. Mutations in this gene are associated with resistance to human immunodeficiency virus type 1 infections. Multiple transcript variants encoding different isoforms have been found for this gene. [provided by RefSeq, Sep 2014] (NCBI Entrez Gene Database, 6387)
Link: https://ncbi.nlm.nih.gov/gene/6387
Set type: gene perturbation
Association: gene-gene associations by differential expression of gene A following perturbation of gene B
Measurement: gene expression by L1000 assay

Increased expression (250):
IFI44L, MX1, IFI44, IFIT1, ISG15, IFI27, IFI6, BST2, IFIT3, MX2, S100A2, OAS3, OAS1, DNAJA3, CD93, CYP4B1, HS2ST1, GBP1, OAS2, NFATC3, HERC6, XPO7, LAMP3, CCN2, SERPINA1,
DDX60, GBP2, RSAD2, OASL, TRIM14, ANOS1, SERPINB5, TRIM22, CXCL9, ZNF185, LYZ, SFTPD, IFIH1, SP110, PRSS21, NR4A2, LAMB3, CXCL10, USP18, LGALS13, AQP1, ID3, SFTPC, DHRS2, HERC5,
PSMB8, STAT1, IRF7, AOPEP, RIGI, RBM34, KRT14, LGALS3BP, XAF1, HSPB1, TGFBR2, CCNA2, TNFRSF10B, AMIGO2, FGG, C7, BAG3, IFITM1, AQP3, CX3CL1, FCN3, CRK, TM4SF1, NEBL, MPZL2,
IFI35, ASAP1, LCP1, HOMER1, SAMD9, ID1, CA2, ETFB, ARNT2, KYNU, IFRD2, NKX2-1, PAN2, KCNN4, SULT1A1, NDNF, FBP1, CD55, RTN1, SFTPA2, SLPI, SARAF, HYAL1, CHD9, FOSB,
SLC43A3, SCNN1A, LY6E, FERMT1, UBE2E3, TAP1, AIM2, CDIPT, CRYBG1, COL4A2, OSMR, SDC4, CDCA4, PARP12, ZBED2, CXCL13, CXCL11, UBE2L6, RNASET2, GDI2, GCH1, MGP, FILIP1L, IFIT5, MSLN,
WFDC1, BFAR, EFNA1, ATP1A1, GABRE, ADGRF5, MT2A, INHBB, MALL, ITGA6, CD200, SIGMAR1, LMO3, NFIB, MT1H, NID1, DNAJC12, TSPAN13, ALCAM, LAGE3, SCGB1A1, EZR, PON3, MARCKSL1, ADGRG6,
KRT17, GPC3, ABCA3, DRAM1, DCTN4, LY6D, RRAD, WWC1, CNIH4, MVP, LEPROT, SIK1, CHST15, ARAP2, MYO1C, TXLNA, ITGA3, BCAR3, NEDD9, MAGED2, ATP6AP1, NELL2, IRF9, DMAC2L, TIMM17B,
VAMP8, CAV2, RMND1, DCHS1, RNASEH2A, TMEM204, CARHSP1, CXCR4, IER2, SCEL, HBB, HBEGF, ABCC3, CSRP1, BTN3A2, SLC6A14, DIRAS3, CTTN, PBX3, EPHB2, FLRT3, VAMP5, CASP4, PNPO, VEGFA,
PDGFC, TGFB2, IFI16, FZD6, THBD, STON1, LAMC2, CDKN1A, SLC39A8, PUM1, XIC, EPHA2, SDC1, SLCO1B3, HOXD1, GALT, SLC39A14, GUCY2C, APOLD1, DSC2, MTF2, BGN, OSBPL10, SYNPO, FSCN1,
BCAP31, SP100, DUSP9, SERPINB9, C4BPA, IL18, TMEM45A, NVL, LBH, SFTPB, LPCAT1, CNDP2, MCCC2, KRT1, KLF7, MT1HL1, RXYLT1, ADIRF, ESYT1, TNFSF10, EIF2AK2, CTSH, CRIP2, SLC25A24, F2R

Decreased expression (250):
TIMM22 PRKAR2B LTF FIS1 GPNMB LPAR1 MAP7 BASP1 ZIC1 TMEM158 SNCA LRIG1 TFF3 DEPTOR REG3A OLFM4 NIBAN1 SPON2 RRAGD EREG CDC20 MBL2 CLU LGR5 LCN2
UGP2 LSP1 NAMPT CXCL8 MYB NTS FABP5 ADA PDGFRA PERP FAM3C SRPK2 DLD ALDH2 UCHL1 SPRY2 MMP9 SNAP25 FKBP11 STC2 CXCL12 TNC NAV3 STEAP1 TCEAL9
REG1A ITGAM FAM117A APOD CYP1B1 BTF3P11 PTPRD ARMCX1 EFHD2 HMGA1 XYLT1 PRUNE2 STK26 FBN2 CTSK PCOLCE2 IPO13 NRN1 PIK3R1 ADAMTS5 CXCL5 DGKZ PLP1 DNMT3B HOXB2
MMP8 RRS1 COBL GABARAPL1 GABRA1 COL6A1 CLDN10 VIM GDF15 S100A11 TAC1 STMN2 GULP1 KRT19 EFHC2 GPI PILRB ZNF329 MFAP5 RTN2 SYT1 VAV3 PPM1B CD9 REG1B
LGALS1 BMP4 FBXL7 GRIA2 LGALS3 ZSCAN18 GPRC5B HOMER3 NUDT9 HSPA2 CORO2B FAM110B GAS1 MAN1C1 CAMP AKAP12 MSMB HMGN5 EML3 CTSD MYCN CHI3L1 PDE4DIP IGFBP6 ANPEP
NRCAM GPM6B AOC1 RORA ENPP4 PEPD COLEC12 DMXL2 PDP1 CILP PKD2 DEFA5 ATP5MF PSMC2 SNX7 PDGFRL ZNF43 ARL4C PTK2B ORC5 SERPINB2 ANK2 PRR5 MAP1A ZNF274
EFNB2 SC5D ADH1B PTN FAM171A1 TPD52 OSBPL1A BPI H2AX COL6A2 NME5 SOD2 NDP TARP PROM1 OAT GPR37 DNAJC2 LYN GLUL WASL JAM3 MTCL1 HILPDA FGF9
CEACAM8 BCL2A1 GNAS HLA-DQA1 AUTS2 CARMIL1 ABCB1 KDELR3 C1QTNF3 ATP5MJ TPM2 COPS7A GAL PMP22 GPSM3 POLR2J NID2 KIAA0930 CRYAB IRX5 MGAM SLC2A3 ISYNA1 AQP9 BET1
FABP7 EFHD1 TUBB4A RNF167 SFRP1 CYBA DAB2 MPC2 REXO2 PHYH SFRP4 ADAM9 AGAP1 PAMR1 ATP1A2 LTBP1 HS3ST2 CAPN6 CITED2 BAG2 EYA2 SLC7A5 C14orf132 ARFGEF1 CD320
PADI2 ADO ARHGAP26 EMX2 BMP7 SMURF2 BEX3 ZNF22 GGH CD37 PLAGL1 CXCL1 PKM C1S MME SALL1 GLCE GALNT1 S100P CALB1 UBL3 OSR2 ABCA2 SI AK5
